Organism: Homo sapiens
Source: Enrichr library LINCS L1000 Chem Pert
Set type: genes differentially expressed after treatment with a drug or compound
Resource: https://clue.io/

Up-regulated or higher (90):
- ADH5 (alcohol dehydrogenase 5 (class III), chi polypeptide)
- ALDH3A2 (aldehyde dehydrogenase 3 family member A2)
- ANO10 (anoctamin 10)
- ARHGEF10 (Rho guanine nucleotide exchange factor 10)
- ARID4B (AT-rich interaction domain 4B)
- ASAP2 (ArfGAP with SH3 domain, ankyrin repeat and PH domain 2)
- ASRGL1 (asparaginase and isoaspartyl peptidase 1)
- ATP2A3 (ATPase sarcoplasmic/endoplasmic reticulum Ca2+ transporting 3)
- C2CD5 (C2 calcium dependent domain containing 5)
- CA4 (carbonic anhydrase 4)
- CBLL1 (Cbl proto-oncogene like 1)
- CCL25 (C-C motif chemokine ligand 25)
- CEBPZ (CCAAT enhancer binding protein zeta)
- CEP104 (centrosomal protein 104)
- CTF1 (cardiotrophin 1)
- CYP2W1 (cytochrome P450 family 2 subfamily W member 1)
- DPF2 (double PHD fingers 2)
- DTL (denticleless E3 ubiquitin protein ligase adapter)
- DTNA (dystrobrevin alpha)
- ECD (ecdysoneless cell cycle regulator)
- EDA (ectodysplasin A)
- EHD2 (EH domain containing 2)
- ENTREP3 (endosomal transmembrane epsin interactor 3)
- EPS15 (epidermal growth factor receptor pathway substrate 15)
- ERG28 (ergosterol biosynthesis 28 homolog)
- EXT1 (exostosin glycosyltransferase 1)
- GJB3 (gap junction protein beta 3)
- GRIK1 (glutamate ionotropic receptor kainate type subunit 1)
- HACL2 (2-hydroxyacyl-CoA lyase 2)
- HAVCR1 (hepatitis A virus cellular receptor 1)
- HDAC6 (histone deacetylase 6)
- HMGA2 (high mobility group AT-hook 2)
- HNRNPA3 (heterogeneous nuclear ribonucleoprotein A3)
- HTR3A (5-hydroxytryptamine receptor 3A)
- HUNK (hormonally up-regulated Neu-associated kinase)
- HUS1 (HUS1 checkpoint clamp component)
- HYOU1 (hypoxia up-regulated 1)
- IGF1R (insulin like growth factor 1 receptor)
- IL16 (interleukin 16)
- IL22RA1 (interleukin 22 receptor subunit alpha 1)
- ITGB3 (integrin subunit beta 3)
- ITGBL1 (integrin subunit beta like 1)
- JUN (Jun proto-oncogene, AP-1 transcription factor subunit)
- KCNQ2 (potassium voltage-gated channel subfamily Q member 2)
- KIF22 (kinesin family member 22)
- L1CAM (L1 cell adhesion molecule)
- LAMP2 (lysosome associated membrane protein 2)
- LDLRAP1 (low density lipoprotein receptor adaptor protein 1)
- LIMK2 (LIM domain kinase 2)
- LOC145678
- LSM14A (LSM14A mRNA processing body assembly factor)
- MAP2K2 (mitogen-activated protein kinase kinase 2)
- MAPRE3 (microtubule associated protein RP/EB family member 3)
- MEIS3P1 (Meis homeobox 3 pseudogene 1)
- MLLT11 (MLLT11 transcription factor 7 cofactor)
- MNAT1 (MNAT1 component of CDK activating kinase)
- MS4A12 (membrane spanning 4-domains A12)
- MSX1 (msh homeobox 1)
- MVB12B (multivesicular body subunit 12B)
- MYO10 (myosin X)
- NBR1 (NBR1 autophagy cargo receptor)
- NCR3 (natural cytotoxicity triggering receptor 3)
- NOX4 (NADPH oxidase 4)
- NPEPL1 (aminopeptidase like 1)
- NPHS1 (NPHS1 adhesion molecule, nephrin)
- NPHS2 (NPHS2 stomatin family member, podocin)
- NPY (neuropeptide Y)
- NR0B2 (nuclear receptor subfamily 0 group B member 2)
- PATJ (PATJ crumbs cell polarity complex component)
- PKP3 (plakophilin 3)
- PLCE1 (phospholipase C epsilon 1)
- PPFIBP2 (PPFIB scaffold protein 2)
- PPIA (peptidylprolyl isomerase A)
- PPM1H (protein phosphatase, Mg2+/Mn2+ dependent 1H)
- PRDM5 (PR/SET domain 5)
- PTK2B (protein tyrosine kinase 2 beta)
- PTPN21 (protein tyrosine phosphatase non-receptor type 21)
- RFC2 (replication factor C subunit 2)
- RGS9 (regulator of G protein signaling 9)
- RTN3 (reticulon 3)
- SDHD (succinate dehydrogenase complex subunit D)
- SNCA (synuclein alpha)
- TAF1D (TATA-box binding protein associated factor, RNA polymerase I subunit D)
- TAF5 (TATA-box binding protein associated factor 5)
- TCF12 (transcription factor 12)
- TCF20 (transcription factor 20)
- TRBV10-2 (T cell receptor beta variable 10-2)
- TRIM13 (tripartite motif containing 13)
- WSB1 (WD repeat and SOCS box containing 1)
- XK (X-linked Kx blood group antigen, Kell and VPS13A binding protein)

Down-regulated or lower (79):
- ATP2A3 (ATPase sarcoplasmic/endoplasmic reticulum Ca2+ transporting 3)
- ENPP1 (ectonucleotide pyrophosphatase/phosphodiesterase 1)
- F11R (F11 receptor)
- CELF2 (CUGBP Elav-like family member 2)
- IL1R1 (interleukin 1 receptor type 1)
- CREB3L1 (cAMP responsive element binding protein 3 like 1)
- USP14 (ubiquitin specific peptidase 14)
- ADGRB3 (adhesion G protein-coupled receptor B3)
- ARL3 (ARF like GTPase 3)
- AP4E1 (adaptor related protein complex 4 subunit epsilon 1)
- HLA-DMA (major histocompatibility complex, class II, DM alpha)
- DNAJC22 (DnaJ heat shock protein family (Hsp40) member C22)
- B3GALT2 (beta-1,3-galactosyltransferase 2)
- ARMH3 (armadillo like helical domain containing 3)
- CREBL2 (cAMP responsive element binding protein like 2)
- CALM1 (calmodulin 1)
- BEND5 (BEN domain containing 5)
- CIAPIN1 (cytokine induced apoptosis inhibitor 1)
- ADCY2 (adenylate cyclase 2)
- BTC (betacellulin)
- SLITRK2 (SLIT and NTRK like family member 2)
- AIMP2 (aminoacyl tRNA synthetase complex interacting multifunctional protein 2)
- ADM (adrenomedullin)
- AP1M2 (adaptor related protein complex 1 subunit mu 2)
- CCDC30 (coiled-coil domain containing 30)
- HLA-DRA (major histocompatibility complex, class II, DR alpha)
- ARHGAP25 (Rho GTPase activating protein 25)
- EVA1B (eva-1 homolog B)
- CCDC40 (coiled-coil domain 40 molecular ruler complex subunit)
- HROB (homologous recombination factor with OB-fold)
- CCND3 (cyclin D3)
- DCK (deoxycytidine kinase)
- ATXN10 (ataxin 10)
- ADSL (adenylosuccinate lyase)
- MAPKAPK2 (MAPK activated protein kinase 2)
- CLEC1B (C-type lectin domain family 1 member B)
- CD163 (CD163 molecule)
- PHGDH (phosphoglycerate dehydrogenase)
- RECK (reversion inducing cysteine rich protein with kazal motifs)
- SBSPON (somatomedin B and thrombospondin type 1 domain containing)
- ESS2 (ess-2 spliceosome associated protein)
- CYP1A1 (cytochrome P450 family 1 subfamily A member 1)
- EEF1D (eukaryotic translation elongation factor 1 delta)
- NALF2 (NALCN channel auxiliary factor 2)
- GGA1 (golgi associated, gamma adaptin ear containing, ARF binding protein 1)
- TMEM230 (transmembrane protein 230)
- FZD7 (frizzled class receptor 7)
- NPR1 (natriuretic peptide receptor 1)
- ARPC2 (actin related protein 2/3 complex subunit 2)
- ALDOA (aldolase, fructose-bisphosphate A)
- CYP2A7 (cytochrome P450 family 2 subfamily A member 7)
- BABAM2 (BRISC and BRCA1 A complex member 2)
- ATXN7L1 (ataxin 7 like 1)
- FBXO38 (F-box protein 38)
- ETHE1 (ETHE1 persulfide dioxygenase)
- CAMK1G (calcium/calmodulin dependent protein kinase IG)
- GJB5 (gap junction protein beta 5)
- ARL4D (ARF like GTPase 4D)
- ATF7IP (activating transcription factor 7 interacting protein)
- CPNE6 (copine 6)
- APC2 (APC regulator of Wnt signaling pathway 2)
- IKBKE (inhibitor of nuclear factor kappa B kinase subunit epsilon)
- FXYD5 (FXYD domain containing ion transport regulator 5)
- CADM4 (cell adhesion molecule 4)
- CACNB1 (calcium voltage-gated channel auxiliary subunit beta 1)
- ESRRA (estrogen related receptor alpha)
- CD59 (CD59 molecule (CD59 blood group))
- PIK3R3 (phosphoinositide-3-kinase regulatory subunit 3)
- ABHD2 (abhydrolase domain containing 2, acylglycerol lipase)
- DCTN1 (dynactin subunit 1)
- CHI3L1 (chitinase 3 like 1)
- LINC01565 (long independently transcribed non-coding RNA 1565)
- CCL18 (C-C motif chemokine ligand 18)
- CCDC33 (coiled-coil domain containing 33)
- ARRB2 (arrestin beta 2)
- APOC4 (apolipoprotein C4)
- DDX3X (DEAD-box helicase 3 X-linked)
- CD84 (CD84 molecule)
- CDC14B (cell division cycle 14B)

Gene list: CPC013 HA1E 6H-s1011-10.0
